AE-54-BN96_0.1uM
Homo sapiens, Harmonizome dataset NIBR DRUG-seq U2OS MoA Box Gene Expression Profiles

Dose=0.1uM, 8-Ethyl-2-(methylthio)pyrido[2,3-d]pyrimidin-7(8H)-one, CDK Inhibitors targeting CCND2, CCND3 (Novartis, 10560946)

Link: https://pubchem.ncbi.nlm.nih.gov/compound/10560946
Set type: drug perturbation
Association: gene-drug perturbation associations by differential expression of gene following drug perturbation
Measurement: gene expression by RNA-seq

Increased expression (103):
- RPS27 (ribosomal protein S27)
- RPL18 (ribosomal protein L18)
- COX8A (cytochrome c oxidase subunit 8A)
- RPS19 (ribosomal protein S19)
- RPL37A (ribosomal protein L37a)
- ROMO1 (reactive oxygen species modulator 1)
- RPL39 (ribosomal protein L39)
- RPL41 (ribosomal protein L41)
- FAU (FAU ubiquitin like and ribosomal protein S30 fusion)
- RPL38 (ribosomal protein L38)
- RPL18A (ribosomal protein L18a)
- MZT2B (mitotic spindle organizing protein 2B)
- COX6B1 (cytochrome c oxidase subunit 6B1)
- RPLP2 (ribosomal protein lateral stalk subunit P2)
- RPL35A (ribosomal protein L35a)
- ATOX1 (antioxidant 1 copper chaperone)
- RPS15 (ribosomal protein S15)
- RPL28 (ribosomal protein L28)
- RPS3 (ribosomal protein S3)
- RPS15A (ribosomal protein S15a)
- RPS5 (ribosomal protein S5)
- GSTP1 (glutathione S-transferase pi 1)
- RPL37 (ribosomal protein L37)
- RPS18 (ribosomal protein S18)
- UQCR11 (ubiquinol-cytochrome c reductase, complex III subunit XI)
- NAA38 (N-alpha-acetyltransferase 38, NatC auxiliary subunit)
- RPS9 (ribosomal protein S9)
- LGALS1 (galectin 1)
- UBA52 (ubiquitin A-52 residue ribosomal protein fusion product 1)
- BLVRB (biliverdin reductase B)
- TMEM9 (transmembrane protein 9)
- UQCR10 (ubiquinol-cytochrome c reductase, complex III subunit X)
- RPS29 (ribosomal protein S29)
- RPS10 (ribosomal protein S10)
- NDUFB7 (NADH:ubiquinone oxidoreductase subunit B7)
- MRPL52 (mitochondrial ribosomal protein L52)
- MT1E (metallothionein 1E)
- RPL36 (ribosomal protein L36)
- C19orf33 (chromosome 19 open reading frame 33)
- NF2 (NF2, moesin-ezrin-radixin like (MERLIN) tumor suppressor)
- NDUFA9 (NADH:ubiquinone oxidoreductase subunit A9)
- CISD3 (CDGSH iron sulfur domain 3)
- RPS21 (ribosomal protein S21)
- MRPL14 (mitochondrial ribosomal protein L14)
- NDUFA3 (NADH:ubiquinone oxidoreductase subunit A3)
- NDUFA11 (NADH:ubiquinone oxidoreductase subunit A11)
- OST4 (oligosaccharyltransferase complex subunit 4, non-catalytic)
- RPL35 (ribosomal protein L35)
- S100A2 (S100 calcium binding protein A2)
- TIMM17B (translocase of inner mitochondrial membrane 17B)
- MRPL13 (mitochondrial ribosomal protein L13)
- POLR2L (RNA polymerase II, I and III subunit L)
- COX5B (cytochrome c oxidase subunit 5B)
- RPSA (ribosomal protein SA)
- TIMP1 (TIMP metallopeptidase inhibitor 1)
- ANAPC11 (anaphase promoting complex subunit 11)
- PSMB6 (proteasome 20S subunit beta 6)
- PTGES2 (prostaglandin E synthase 2)
- EIF6 (eukaryotic translation initiation factor 6)
- GUK1 (guanylate kinase 1)
- LOC112694756 (uncharaterized LOC112694756)
- MAP7D1 (MAP7 domain containing 1)
- PRDX5 (peroxiredoxin 5)
- MRPL41 (mitochondrial ribosomal protein L41)
- TFDP1 (transcription factor Dp-1)
- BLOC1S1 (biogenesis of lysosomal organelles complex 1 subunit 1)
- UBC (ubiquitin C)
- RNF181 (ring finger protein 181)
- MZT2A (mitotic spindle organizing protein 2A)
- EIF4EBP1 (eukaryotic translation initiation factor 4E binding protein 1)
- RPL32 (ribosomal protein L32)
- RPL15 (ribosomal protein L15)
- BCL7C (BAF chromatin remodeling complex subunit BCL7C)
- LAGE3 (L antigen family member 3)
- ATP5MF (ATP synthase membrane subunit f)
- RPLP0 (ribosomal protein lateral stalk subunit P0)
- RPS2 (ribosomal protein S2)
- PSMB3 (proteasome 20S subunit beta 3)
- SNX8 (sorting nexin 8)
- MTLN (mitoregulin)
- PHPT1 (phosphohistidine phosphatase 1)
- GAPDH (glyceraldehyde-3-phosphate dehydrogenase)
- ELOB (elongin B)
- UBB (ubiquitin B)
- VPS28 (VPS28 subunit of ESCRT-I)
- SELENOM (selenoprotein M)
- S100A6 (S100 calcium binding protein A6)
- ZNHIT1 (zinc finger HIT-type containing 1)
- NHP2 (NHP2 ribonucleoprotein)
- LAMTOR4 (late endosomal/lysosomal adaptor, MAPK and MTOR activator 4)
- KRT17 (keratin 17)
- NPPC (natriuretic peptide C)
- S100A9 (S100 calcium binding protein A9)
- TMSB10 (thymosin beta 10)
- COX6A1 (cytochrome c oxidase subunit 6A1)
- METRN (meteorin, glial cell differentiation regulator)
- UBL5 (ubiquitin like 5)
- RPL29 (ribosomal protein L29)
- RPL19 (ribosomal protein L19)
- CCNI (cyclin I)
- TMEM109 (transmembrane protein 109)
- RABAC1 (Rab acceptor 1)
- SSR4 (signal sequence receptor subunit 4)

Decreased expression (8):
- PPM1G (protein phosphatase, Mg2+/Mn2+ dependent 1G)
- KPNB1 (karyopherin subunit beta 1)
- PKM (pyruvate kinase M1/2)
- AFG3L2 (AFG3 like matrix AAA peptidase subunit 2)
- PHGDH (phosphoglycerate dehydrogenase)
- KTN1 (kinectin 1)
- ZNF740 (zinc finger protein 740)
- COTL1 (coactosin like F-actin binding protein 1)
